Organism: Homo sapiens
Source: Enrichr library LINCS L1000 Chem Pert
Set type: genes differentially expressed after treatment with a drug or compound
Resource: https://clue.io/

Up-regulated or higher (44):
- PTK2B (protein tyrosine kinase 2 beta)
- ETHE1 (ETHE1 persulfide dioxygenase)
- GADD45B (growth arrest and DNA damage inducible beta)
- RALBP1 (ralA binding protein 1)
- PPP1R17 (protein phosphatase 1 regulatory subunit 17)
- TRIM13 (tripartite motif containing 13)
- GTF2H3 (general transcription factor IIH subunit 3)
- SNCA (synuclein alpha)
- NPY (neuropeptide Y)
- CACNA1G (calcium voltage-gated channel subunit alpha1 G)
- GHR (growth hormone receptor)
- ARFGEF1 (ARF guanine nucleotide exchange factor 1)
- NKAPD1 (NKAP domain containing 1)
- CTTN (cortactin)
- APC2 (APC regulator of Wnt signaling pathway 2)
- C5 (complement C5)
- FLJ42627 (uncharacterized LOC645644)
- CPNE6 (copine 6)
- EIF3M (eukaryotic translation initiation factor 3 subunit M)
- C19orf53 (chromosome 19 open reading frame 53)
- PLCE1 (phospholipase C epsilon 1)
- AP3D1 (adaptor related protein complex 3 subunit delta 1)
- CEP76 (centrosomal protein 76)
- BUB1 (BUB1 mitotic checkpoint serine/threonine kinase)
- ELK4 (ETS transcription factor ELK4)
- REX1BD (required for excision 1-B domain containing)
- ACVR1 (activin A receptor type 1)
- CREBBP (CREB binding lysine acetyltransferase)
- RENBP (renin binding protein)
- DSP (desmoplakin)
- MAIP1 (matrix AAA peptidase interacting protein 1)
- STIMATE (STIM activating enhancer)
- MNAT1 (MNAT1 component of CDK activating kinase)
- CREM (cAMP responsive element modulator)
- PPARG (peroxisome proliferator activated receptor gamma)
- C2CD5 (C2 calcium dependent domain containing 5)
- BIRC2 (baculoviral IAP repeat containing 2)
- CBLL1 (Cbl proto-oncogene like 1)
- CUL9 (cullin 9)
- GRID2 (glutamate ionotropic receptor delta type subunit 2)
- GRN (granulin precursor)
- WASHC3 (WASH complex subunit 3)
- ADCY2 (adenylate cyclase 2)
- ASRGL1 (asparaginase and isoaspartyl peptidase 1)

Down-regulated or lower (28):
ABCB6, YRDC, LYRM1, IFT74, HUS1, KIAA0509, HSPG2, AGPAT4, IFT122, MYO1F, PREPL, TAF6, RBKS, CDC14B, PLEKHH3, IFT81, TCF12, NPAS2, ALPG, ESR1, SYTL2, STAMBP, AGPAT3, DSG2, DNMT1,
MPP3, CYLD, FOXM1

Set: CPC006 A549 6H-uk 356618-10.0
